Gene list: AE-90-RS19_0.01uM
Species: Homo sapiens
Database: Harmonizome dataset NIBR DRUG-seq U2OS MoA Box Gene Expression Profiles
Description: Dose=0.01uM, Pasireotide, Somatostatin SRIF1B (sst5) inhibitor targeting SSTR3, SSTR5 (Novartis, 9941444)
Link: https://pubchem.ncbi.nlm.nih.gov/compound/9941444
Set type: drug perturbation
Association: gene-drug perturbation associations by differential expression of gene following drug perturbation
Measurement: gene expression by RNA-seq

Increased expression (3):
MYL6, UBA52, APRT

Decreased expression (9):
- AXIN1 (axin 1)
- SH3GLB1 (SH3 domain containing GRB2 like, endophilin B1)
- MAP3K14 (mitogen-activated protein kinase kinase kinase 14)
- CHPF (chondroitin polymerizing factor)
- MAPRE1 (microtubule associated protein RP/EB family member 1)
- ZNF185 (zinc finger protein 185 with LIM domain)
- ABI2 (abl interactor 2)
- TPM3 (tropomyosin 3)
- SAMD4B (sterile alpha motif domain containing 4B)
